# CPC018 MCF7 6H-forskolin-10.0

Organism: Homo sapiens
Source: Enrichr library LINCS L1000 Chem Pert
Set type: genes differentially expressed after treatment with a drug or compound
Resource: https://clue.io/

Up-regulated or higher (77):
- EIF5A (eukaryotic translation initiation factor 5A)
- APPBP2 (amyloid beta precursor protein binding protein 2)
- TMEM230 (transmembrane protein 230)
- PLS1 (plastin 1)
- EGOT (eosinophil granule ontogeny transcript)
- ATF5 (activating transcription factor 5)
- KCNK5 (potassium two pore domain channel subfamily K member 5)
- BHLHE40 (basic helix-loop-helix family member e40)
- APIP (APAF1 interacting protein)
- WASHC3 (WASH complex subunit 3)
- ATF7IP (activating transcription factor 7 interacting protein)
- KLHL26 (kelch like family member 26)
- CCDC144A (coiled-coil domain containing 144A)
- ARMCX6 (armadillo repeat containing X-linked 6)
- BLCAP (BLCAP apoptosis inducing factor)
- NUS1P3 (NUS1 pseudogene 3)
- GABRR2 (gamma-aminobutyric acid type A receptor subunit rho2)
- IGFALS (insulin like growth factor binding protein acid labile subunit)
- PPP2R5D (protein phosphatase 2 regulatory subunit B'delta)
- OXA1L (OXA1L mitochondrial inner membrane insertase)
- CLEC7A (C-type lectin domain containing 7A)
- CHN2 (chimerin 2)
- CPSF7 (cleavage and polyadenylation specific factor 7)
- AMACR (alpha-methylacyl-CoA racemase)
- HBB (hemoglobin subunit beta)
- ARHGAP33 (Rho GTPase activating protein 33)
- GPD2 (glycerol-3-phosphate dehydrogenase 2)
- NRG1 (neuregulin 1)
- CCNC (cyclin C)
- PROS1 (protein S)
- RECK (reversion inducing cysteine rich protein with kazal motifs)
- SMNDC1 (survival motor neuron domain containing 1)
- CDKN2D (cyclin dependent kinase inhibitor 2D)
- IGF2R (insulin like growth factor 2 receptor)
- SNX6 (sorting nexin 6)
- CTNNA1 (catenin alpha 1)
- ARHGAP35 (Rho GTPase activating protein 35)
- TEF (TEF transcription factor, PAR bZIP family member)
- DLEC1 (DLEC1 cilia and flagella associated protein)
- KRT31 (keratin 31)
- KIAA0753 (KIAA0753)
- CHMP3 (charged multivesicular body protein 3)
- CDKN1A (cyclin dependent kinase inhibitor 1A)
- AOX1 (aldehyde oxidase 1)
- IER3 (immediate early response 3)
- CARMIL1 (capping protein regulator and myosin 1 linker 1)
- AHCYL2 (adenosylhomocysteinase like 2)
- PXMP2 (peroxisomal membrane protein 2)
- ENPP1 (ectonucleotide pyrophosphatase/phosphodiesterase 1)
- DPT (dermatopontin)
- EPHX2 (epoxide hydrolase 2)
- NR4A3 (nuclear receptor subfamily 4 group A member 3)
- GABBR2 (gamma-aminobutyric acid type B receptor subunit 2)
- FGA (fibrinogen alpha chain)
- TP53BP1 (tumor protein p53 binding protein 1)
- IGHM (immunoglobulin heavy constant mu)
- RAB21 (RAB21, member RAS oncogene family)
- CLPP (caseinolytic mitochondrial matrix peptidase proteolytic subunit)
- AKT1 (AKT serine/threonine kinase 1)
- NFIB (nuclear factor I B)
- NAXD (NAD(P)HX dehydratase)
- TANC2 (tetratricopeptide repeat, ankyrin repeat and coiled-coil containing 2)
- TACC2 (transforming acidic coiled-coil containing protein 2)
- TALDO1 (transaldolase 1)
- CTSS (cathepsin S)
- SMARCC1 (SWI/SNF related BAF chromatin remodeling complex subunit C1)
- CAST (calpastatin)
- ABR (ABR activator of RhoGEF and GTPase)
- ADK (adenosine kinase)
- ATP2B1 (ATPase plasma membrane Ca2+ transporting 1)
- PLEKHH3 (pleckstrin homology, MyTH4 and FERM domain containing H3)
- PRKACA (protein kinase cAMP-activated catalytic subunit alpha)
- FUBP1 (far upstream element binding protein 1)
- CDC14B (cell division cycle 14B)
- DRD1 (dopamine receptor D1)
- DKFZP434A062 (uncharacterized LOC26102)
- IDUA (alpha-L-iduronidase)

Down-regulated or lower (27):
BIN1 ASPN PGGT1B ANK1 LILRB3 AKIRIN2-AS1 KCNK15 AKR1A1 HSPH1 MELK H2BC8 MPZL1 SLC27A3 OR7A5 BRF2 CLSPN CCL17 HTR3A GMFB ECEL1 ARHGAP25 ZNF839 GMDS ANKLE2 CUL4B
ISL1 RAB11B
